Organism: Homo sapiens
Source: CM4AI KOLF21J CRISPRi Gene Perturbation Atlas, Harmonizome

Up-regulated genes (269):
ABCA4, ACBD3, ACTL8, ADAMTS18, ADAMTSL5, ADRM1, AGXT2, ALDH3A2, ALDH3B1, ALDH8A1, ALX4, ARF4, ARHGDIB, ARHGEF25, ARHGEF38, ASB13, ASCL3, ASPA, ATAD3C, ATOH7, ATP13A1, BANF2, BCL2L1, BLNK, BRD10,
BSND, C10orf67, C2orf78, C4orf50, C6orf58, C7orf57, CABCOCO1, CACNG3, CCIN, CCL25, CCR6, CD226, CD79A, CD79B, CD8A, CD96, CENPA, CEP170, CFAP144, CFHR5, CHAD, CHRND, CLDN34, CLEC4D, CLEC6A,
CLRN2, CNIH2, CNTN2, CNTRL, COQ7, CORO1C, COX8C, CRYBB3, CXCR4, CYP2A6, CYP2E1, D2HGDH, DBH, DDC, DLK2, DOCK8, DRD3, DSC1, DUSP10, DYNAP, DZIP1L, EARS2, EIF5A, ELAVL3, ELP5,
EMILIN2, EPB41, EPS15, EPX, ERICH6B, ESR1, FAM240C, FAM9C, FKBP1C, FLI1, FNDC8, FRS3, FXYD2, GABRA4, GALNT11, GARS1, GATA4, GJA4, GNG5B, GNL1, GPR153, GPR85, GREP1, GRIK5, GSDMA,
GYPE, H3-7, HCRTR2, HEATR5A, HIGD1C, HMGCLL1, HOMER1, HPX, HROB, ICAM2, IL10, IL33, INSC, INSM1, ISG20, ISY1, ITGB7, JADE1, KCND3, KIF18A, KLHL1, KLHL10, KLHL35, KLK3, KLRF1,
KRT86, LAMB4, LBHD1, LMX1B, LOXL4, LRG1, LRRC32, LRRC46, LRRC70, LVRN, LY6L, MAB21L1, MAP3K1, MAP3K19, MC5R, MCHR1, MED15, MED7, MEP1B, METTL15, MICAL1, MINDY4B, MKLN1, MPDU1, MRPL9,
MTAP, MUC1, MUSK, MYCT1, MYL3, MYO7A, NAA60, NACAD, NDUFAF3, NDUFAF8, NPBWR1, NPPA, NR4A3, NSG2, NT5C, NUPR1, NUTM2B, NWD1, OAZ1, OLAH, OR10A2, OR2F1, OR56A1, OR7C1, OR8D4,
OSBPL7, P2RY12, PCDH15, PCDHA13, PDCL2, PDZD9, PFDN4, PHF24, PLIN1, POTEJ, POU3F2, POU4F1, PRDM1, PRDM6, PRPF40A, PRR22, PSCA, PSTPIP1, PTGS1, PTK6, PTK7, RAPGEF1, RASL11A, RDH16, REEP3,
RGL3, RGS21, RHBDL1, RNF183, RNF216, ROM1, RPS6KA4, RSPH10B, RSPH6A, S100G, SCGB1D2, SCYL1, SDR16C5, SEMA5B, SERPINA10, SEZ6L, SH3TC2, SLC10A7, SLC16A6, SLC22A10, SLC28A1, SLC36A2, SLC6A2, SMG1, SMPD1,
SMYD1, SP100, SPATA22, SPEM1, SPI1, SSTR5, STAB2, TAFA3, TBC1D1, TEDC1, TEKT5, TEX19, THEMIS, THOC7, TM4SF1, TMEM17, TMEM200C, TMEM31, TMEM63C, TMEM91, TPH1, TPRX1, TSLP, TSPAN19, TTR,
TUBA3D, TUBA3E, UNC93A, USH2A, VMA12, VMA22, XCL1, XKRX, XRCC2, ZAR1, ZC3H11B, ZFP92, ZMYM5, ZNF24, ZNF541, ZNF7, ZNF732, ZNF799, ZNF98

Silenced gene: ZNF234
